Gene list: Dapagliflozin ((2S)-1,2-propanediol, hydrate)_A-172
Species: Homo sapiens
Database: Harmonizome dataset Tahoe Therapeutics Tahoe 100M Perturbation Atlas
Description: Dapagliflozin ((2S)-1,2-propanediol, hydrate) perturbation in A-172 cell line (Tahoe Therapeutics)
Set type: drug perturbation
Association: gene-drug perturbation associations by differential expression of gene following drug perturbation
Measurement: gene expression by RNA-seq

Increased expression (100):
- ABCA1 (ATP binding cassette subfamily A member 1)
- TRIO (trio Rho guanine nucleotide exchange factor)
- SERPINE1 (serpin family E member 1)
- SPARC (secreted protein acidic and cysteine rich)
- LOXL2 (lysyl oxidase like 2)
- KCNMA1 (potassium calcium-activated channel subfamily M alpha 1)
- TNIP1 (TNFAIP3 interacting protein 1)
- ZC3HAV1 (zinc finger CCCH-type containing, antiviral 1)
- FBN1 (fibrillin 1)
- IFIT2 (interferon induced protein with tetratricopeptide repeats 2)
- MYOF (myoferlin)
- COL5A1 (collagen type V alpha 1 chain)
- MAP4K4 (mitogen-activated protein kinase kinase kinase kinase 4)
- SEPTIN9 (septin 9)
- SCD (stearoyl-CoA desaturase)
- NDRG1 (N-myc downstream regulated 1)
- APP (amyloid beta precursor protein)
- SPTBN1 (spectrin beta, non-erythrocytic 1)
- IFIT3 (interferon induced protein with tetratricopeptide repeats 3)
- AKAP12 (A-kinase anchoring protein 12)
- FLNB (filamin B)
- HSP90AB1 (heat shock protein 90 alpha family class B member 1)
- MYH9 (myosin heavy chain 9)
- ZFP36L1 (ZFP36 like 1 zinc finger CCCH-type)
- AKT3 (AKT serine/threonine kinase 3)
- SOX9 (SRY-box transcription factor 9)
- KLF7 (KLF transcription factor 7)
- MACF1 (microtubule actin crosslinking factor 1)
- RSAD2 (radical S-adenosyl methionine domain containing 2)
- CYLD (CYLD lysine 63 deubiquitinase)
- PCBP2 (poly(rC) binding protein 2)
- NAV2 (neuron navigator 2)
- NFE2L1 (NFE2 like bZIP transcription factor 1)
- PALM2AKAP2 (PALM2 and AKAP2 fusion)
- ZMIZ1 (zinc finger MIZ-type containing 1)
- CTNNA1 (catenin alpha 1)
- POTEF (POTE ankyrin domain family member F)
- DST (dystonin)
- ATP13A3 (ATPase 13A3)
- DIP2C (DIP2 acetate--CoA ligase C (putative))
- ADAM17 (ADAM metallopeptidase domain 17)
- FNDC3B (fibronectin type III domain containing 3B)
- KDM6A (lysine demethylase 6A)
- SETD5 (SET domain containing 5)
- MSI2 (musashi RNA binding protein 2)
- ANKRD11 (ankyrin repeat domain 11)
- PGK1 (phosphoglycerate kinase 1)
- HDAC9 (histone deacetylase 9)
- RUNX1 (RUNX family transcription factor 1)
- AHNAK (AHNAK nucleoprotein)
- SEMA5A (semaphorin 5A)
- CRIM1 (cysteine rich transmembrane BMP regulator 1)
- FLNA (filamin A)
- TPM3 (tropomyosin 3)
- SLC39A11 (solute carrier family 39 member 11)
- SLC5A3 (solute carrier family 5 member 3)
- AFAP1 (actin filament associated protein 1)
- CD109 (CD109 molecule)
- L1CAM (L1 cell adhesion molecule)
- SIPA1L3 (signal induced proliferation associated 1 like 3)
- DLG1 (discs large MAGUK scaffold protein 1)
- YWHAQ (tyrosine 3-monooxygenase/tryptophan 5-monooxygenase activation protein theta)
- CTBP2 (C-terminal binding protein 2)
- MSN (moesin)
- SDK1 (sidekick cell adhesion molecule 1)
- C1D (C1D nuclear receptor corepressor)
- ESYT2 (extended synaptotagmin 2)
- ARHGEF2 (Rho/Rac guanine nucleotide exchange factor 2)
- LDHA (lactate dehydrogenase A)
- HELZ (helicase with zinc finger)
- ADAM19 (ADAM metallopeptidase domain 19)
- SOD2 (superoxide dismutase 2)
- NCOR2 (nuclear receptor corepressor 2)
- HIVEP2 (HIVEP zinc finger 2)
- SH3BP2 (SH3 domain binding protein 2)
- ANKRD33B (ankyrin repeat domain 33B)
- B4GALT5 (beta-1,4-galactosyltransferase 5)
- SQSTM1 (sequestosome 1)
- UAP1 (UDP-N-acetylglucosamine pyrophosphorylase 1)
- KMT2E (lysine methyltransferase 2E (inactive))
- MLLT10 (MLLT10 histone lysine methyltransferase DOT1L cofactor)
- PLEC (plectin)
- SLC22A23 (solute carrier family 22 member 23)
- PHC3 (polyhomeotic homolog 3)
- ABI3BP (ABI family member 3 binding protein)
- AUTS2 (activator of transcription and developmental regulator AUTS2)
- NBAS (NBAS subunit of NRZ tethering complex)
- COL5A2 (collagen type V alpha 2 chain)
- MED13L (mediator complex subunit 13L)
- COL3A1 (collagen type III alpha 1 chain)
- SHB (SH2 domain containing adaptor protein B)
- CDH13 (cadherin 13)
- ZEB1 (zinc finger E-box binding homeobox 1)
- SLC2A1 (solute carrier family 2 member 1)
- B2M (beta-2-microglobulin)
- ATP2B4 (ATPase plasma membrane Ca2+ transporting 4)
- OASL (2'-5'-oligoadenylate synthetase like)
- PPP1R15A (protein phosphatase 1 regulatory subunit 15A)
- DENND5A (DENN domain containing 5A)
- MTR (5-methyltetrahydrofolate-homocysteine methyltransferase)

Decreased expression (100):
GAPDH, HSPA5, VIM, LOX, TMSB10, S100A10, MT2A, TPT1, DCBLD2, MEIS2, CSTB, SUCNR1, ACTG1, HLA-B, HSP90B1, EHBP1, ARPC2, TMSB4X, CANX, VDAC1, ADAMTS6, CAVIN1, PTMA, STC1, VCL,
RPL35A, TM4SF1, BPTF, SLC38A2, RRBP1, RPLP2, NPR2, BTG1, RPLP1, ARL6IP1, AKAP9, RPS24, H3-3B, RPLP0, STAU1, RPS5, MKI67, SERPINE2, TOP2A, MAP1LC3B, PDIA3, ARF1, MYL12B, TUBB, TMEM263,
FBXL7, COL8A1, LMO7, LY6E, RPS16, MDM2, TFPI, GDF15, PHTF2, LGALS1, THY1, VMP1, HSPB1, RAB3GAP1, NALF1, PXDN, HS3ST3A1, IARS1, RPS21, ASH1L, MYL12A, DCAF7, S100A9, SMC4, CDK6,
FUS, RPS15, CHCHD2, CENPF, TMEM158, EIF1, TBCA, CAPZA1, GPR180, ODAD2, IFI16, CTSD, RPL12, RPS6, BICD1, RPL34, MTDH, ROCK1, MT1X, SLF2, CSNK1A1, HMGB1, WWTR1, ASTN2, IER3
